Gene list: Peucedanin
Species: Homo sapiens
Database: Enrichr library LINCS L1000 Chem Pert Consensus Sigs
Set type: genes differentially expressed after treatment with a drug or compound
Resource: https://maayanlab.cloud/sigcom-lincs/#/Download

Up-regulated or higher (246):
FUT9, GJA1, NRP1, PTP4A3, EPHA4, ZNF580, ABCC3, PLCE1, LETMD1, PRDX2, MYL6B, TIMP4, GIMAP4, AQP4, PHB2, NUP62, ADAM9, LRPPRC, CYP24A1, NME4, ARID1A, LPAR6, MGAM, LRIG1, SOBP,
CDKN1B, AGAP1, PROM1, GSPT1, ALG8, RUVBL2, TGFBR2, SHANK2, CA12, TMEM100, ARG2, DIRAS2, GATA3, CHMP3, SI, PLK2, CLIP1, DHRS11, GIMAP6, NMD3, MRPL40, CLDN10, TLR7, KCNJ16, IFIT1,
PAEP, PAM, TOX3, TBC1D31, MEIS2, C3, GFAP, PPP4R1, E2F2, PGAM1, SPINK1, FCGBP, ASAP2, LARS2, SLC2A5, HNMT, VEGFA, CYP1B1, APBB2, APOA2, PRMT3, NLGN1, IPO5, TMPRSS2, TM4SF20,
CCDC86, TESC, SPRY1, GABRB1, REG3A, ASCC2, TSPAN12, MGP, APPL2, MMD, GTF3A, ENC1, TRIB2, VAPA, CCL4, ALOX5AP, MUC5AC, GOLM1, PFKP, MARCKS, EFNB2, CDH6, CS, PDGFC, FLRT3,
IMPDH2, CDC42EP3, PTX3, OLFM4, CAP2, CD14, AUTS2, THAP12, PRAME, SUMO3, CD1E, EMX2, NIPSNAP2, TLR4, TM4SF1, MPPED2, EXT1, ARPP19, CLEC5A, HBB, CPD, APEX1, FOXG1, EPAS1, LYPD1,
RNASE6, SCGB2A1, XK, FJX1, TSC2, TTC3, WSB2, KCTD12, GASK1B, WDR6, TRPS1, MRPL3, STATH, CPE, XYLT1, NR2F1, PGGHG, GTF2I, CLCN4, CYP3A5, SLC6A14, HIPK3, USP3, CAMK2N1, ARMCX2,
AKAP7, DUOX2, APOB, TSEN2, HDAC4, SLC4A4, MAPK1, MGAT4A, SOX11, GBP2, DGAT1, AGTR1, VCAN, RASSF4, SMARCD3, EHF, GALNT3, CDR2L, SMAD1, PFN2, ZNF512B, LRRN3, CACNA1D, CDK2AP1, SCN3A,
PAAF1, GRB7, ZFP36L1, SIRT3, ANGPT2, TNFSF10, GYS1, MUC16, PTPRN2, TRIM29, NFATC3, LDLRAD4, RACGAP1, BBS1, LTF, SSRP1, YBX3, GNAS, PAK1, ALDH1A2, TAL1, SERPINA1, DEPTOR, NBEA, AFP,
LEF1, CYC1, TIMM9, NUDT4, CAMK1, TMEM267, CDK5RAP3, GPATCH8, GPR65, XCL1, MECOM, MAZ, PPP1R9A, VPS28, LRP5, ATP9A, ZEB1, POSTN, C1QA, PSMF1, RCBTB2, STEAP4, SELENOP, MPZL2, NXN,
CHPT1, AHNAK2, SLC44A4, TNNT1, TLR1, GNA11, TCTA, MED24, ALOX5, NPEPPS, SNTB1, KIF20A, MET, CX3CR1, FZD2, ADAMTS5, GRIA2, PRKCA, MANSC1, MAP4K3, ANP32A

Down-regulated or lower (246):
CLDND1 CRYZ CXCL12 CYP4B1 KLF6 CYB5A CTH S100A7 MAFG SYNE1 ITFG1 SLC47A1 SPINK2 TNS3 REEP1 PTGS2 ELANE ZNF611 FKBP14 ADIRF DNASE1L3 EIF1AY COQ10B MMP19 GLA
DDX3Y RMND5A IER3IP1 RYBP DHCR24 CRABP1 CD52 FLT3 CYCS ERP44 BASP1 ST6GALNAC2 C7 FEZ1 CALML3 MSMO1 HECA BBX ISG20 MAT1A GCH1 DDIT4 SPINK5 TRIM38 TIAM1
HSD17B12 TNFAIP3 HERPUD1 IDI1 EGR3 CD9 DCXR AREG RAB29 COL14A1 SLC35D1 CALML5 DCN HSD17B6 WDR47 MMP9 MT1G SLC38A1 HMOX1 KMO CRIP2 PDGFRL GUCY1A1 HSPA2 CYP27B1
PSAT1 CXCL8 KDM5D SLURP1 LPIN1 THBS2 TSC22D3 PRPS2 IFI27 SERPINB9 PAPSS2 GGCT PRODH MT1F LDLR CSRP1 IL6ST DAPP1 OPN3 CYP51A1 TFF3 SERPING1 LTBP4 APOC1 CLU
MT1H TUFT1 BMP6 ALOX15B FDPS ACP5 ALCAM DUSP5 PRKACB THY1 CRK C2CD2L SLC39A8 DHRS9 ITM2C GAS7 LTB FOSB ATF3 ARHGAP32 UPP1 S100A8 DHTKD1 HSD11B1 EMP2
EAF2 ATP2A3 IKZF1 STAR HPGD LRRFIP1 SKAP2 VPS4B CAV1 BHMT IL7R CFH TES TMEM59 FCN3 IL1R1 EIF5A PIK3IP1 CD200 BTG1 HAL COL9A3 LMCD1 SLC12A2 MT1X
SLC30A1 INHBA CES1 ACAT2 INPP5F ORC6 SDC1 ECM1 FAR2 AKIRIN1 ATP6V1G1 ZNF721 IL6R GGH ENPP1 CELF2 DNAJB9 HAUS2 ANXA6 CD37 GPR137B TSPYL2 CDKN1A IFI6 AQP9
HOPX MT2A NOTCH2NLA MFAP3L FADS1 DNAJB1 MPDZ NSG1 FBP1 MT1HL1 ERGIC2 SC5D RARRES2 SQLE SPON2 ST3GAL5 FBXW12 ZCCHC24 ALDH2 KDSR INSIG1 LAMP5 DPY19L1 HMGCS1 FGFR3
STK10 FST CCNA1 CHAC1 MS4A1 GATM MT1M CAST SLC31A2 GPX2 MT1E AEBP1 HEXB SCD TMEM50B AOX1 TUBB6 AKAP12 PDCD4 RGS2 PTGDS GSPT2 APOD MCL1 FRZB
MCOLN1 SERPINE2 RAPGEF5 TBC1D9 IGFBP6 ACOT7 SGK1 HSD17B7 TXN ZNF160 DPYSL2 FCMR STX7 ADAM19 SEL1L3 GREM1 TMEM45A FXYD3 ADGRG6 CYB5R2 ANK3
